phenacemide
Homo sapiens, Harmonizome dataset LINCS L1000 CMAP Chemical Perturbation Consensus Signatures

Set type: small molecule perturbation
Association: gene-small molecule associations by differential expression of gene following small molecule perturbation
Measurement: gene expression by L1000 assay

Increased expression (262):
DNM1, BDH1, LGALS8, UCP2, ARAP1, COG4, INPPL1, LRRC31, ZNF672, SLC11A2, CORO1B, PAX8, OTUB1, DCAF1, COL7A1, CEP164, TSC2, APOL1, RRP8, KAT5, AIP, NMBR, PCDHGB6, MLPH, FBXO7,
IQSEC3, COL1A1, SUGP1, SH2D2A, USP47, RNF122, CUL9, NUCKS1, SZT2, CELF3, LTA, BRMS1, TSR2, NUMA1, ACAP1, PCDHA2, TCIRG1, PPME1, ARL2, ZNF318, LHPP, ERAL1, USF2, TSKU, TESK1,
TRAF2, SPAG7, ARAF, WDR13, TNK1, FLOT2, FOXO4, WSB1, PRR14, NDUFS8, TAFAZZIN, LAX1, C1orf159, ELAVL3, SAA3P, TROAP, QPRT, VPS16, HDAC6, HECTD3, INF2, FANCG, ILF3, NDUFV1, IFNA7,
SF3B2, BMP1, AP1M2, MEGF9, SQSTM1, LMNB1, SART1, AP1G2, FADD, SLC52A1, GPKOW, EGLN2, TBC1D10B, CEP250, SUPT5H, SRRM2, CIITA, RBM10, GORASP1, FASTK, MPRIP, TBCD, TRAPPC6A, DRD1, C2,
USP11, CYP1A2, CEACAM21, RAB1B, IMPG1, CCDC106, ZBTB17, EIF2B5, ZNF862, PDS5A, IFNA16, RNF220, PTPN1, SHFL, DDX54, FANCA, TNS2, FLII, INTS5, CBX5, CCDC71, ABCA3, FBRS, RAB13, ARHGEF1,
ILRUN, ARID5A, LINC00652, ACIN1, CFB, NDRG3, ZMYM3, TCEAL4, ARPC4, ZNF646, MAN1C1, LRP5, RSF1, DHRS3, VPS51, UNC93B1, RGL2, HMGCL, MPL, MVP, TAPBP, CTDSP1, PDZD7, PELP1, CHRD,
NPVF, SEC24C, PEX6, RPS6KA4, MRPL4, FLOT1, CYP2B6, CNPY4, NUDCD3, ARFGAP3, GPR107, FOXK2, C2CD2L, PATZ1, TMEM39B, COL4A4, POU6F1, MYL10, DCTN5, IQCC, USP21, HSD17B14, TFE3, SLC2A6, ACTMAP,
SIRT2, GGA3, DOHH, NR1H3, GNG13, CPSF1, LINC00623, MED15, WSCD2, RING1, TP53BP2, KDM8, NISCH, SAFB, SMARCAL1, TSHB, ITPK1, SMARCD1, RBM4B, PIWIL1, FCHO1, ADGRG3, CCDC22, DENND4B, SIK3,
SLC29A2, HDGF, HCFC1, ZC3H12A, ANKRD49, HBB, ACTR1B, DDB1, ADAM5, SPTAN1, PMF1, ZNF467, RUSC1, MAP4, TFF3, PYHIN1, APPBP2, EPB41L5, PRODH, KIAA0319, ZNF282, TMEM131L, PCBP4, OXSR1, LASP1,
JUND, AMMECR1, PKP4, PTPN6, C2CD3, SLC4A2, SLCO1B3, STAT4, EHMT2, STIM1, ACAD10, RBM15B, FLNC, RMND5B, IFNA21, COL18A1, RBM42, C14orf93, SSH3, PTPRT, GBA1LP, TRPC4AP, ARFGAP2, ZFY, GOLGA1,
CLIP3, MSL3, OR10H3, PPIG, KLF13, PRKCSH, MROH9, APEX2, E2F4, FSHR, LILRB5, MAP3K6

Decreased expression (171):
RAP1B NT5C2 TIGAR CKS2 GJC1 SEPTIN10 BCAP29 EXO1 SNAP23 COX5A UGGT2 IDH3A PCMTD2 WWTR1 UGP2 ZWILCH F2RL1 ACTR2 DZIP1 TMEM230 PMS2P3 LIAS GNS HDGFL3 NCK2
AFG2B ABHD3 ANXA5 ETNK1 OCRL HECA SLC25A32 EMC8 TMEM33 SMAD4 CMAS MDH2 CWH43 ACP1 PALS1 CCT2 CRLF3 SEC23A RIOK3 RUNDC3B ATP6V0A2 DGUOK POLR1D PAWR SNX16
MEF2A STAM2 KPNA4 UBE2N OVOL1 GLRX3 SLC35E3 NSUN3 RPS27A BZW2 LEMD3 KCNK1 RNF138 OSBPL2 MAGI1 VGLL1 PPID RCN2 TSPYL1 CDC6 UCHL5 MRPL42 LGALSL ABHD17B RAB1A
MERTK CTTN SLC35D2 GGH BTBD1 GRPEL1 ZNF189 MAGEC2 AGPAT5 SWAP70 GLUD2 NAA16 KCTD9 ME2 LMO2 RXYLT1 DEF8 TMEM158 EML1 EHD4 DNTT GNAI1 POLR3G HIGD1A PLA2G10
LEF1 GPR4 CNIH1 RFC3 SNX10 ART3 CRADD KLF10 TXNL4A AVPI1 SATB2 DONSON ETFA RNF14 ROPN1B NFYB C3orf52 ALG5 SNRK PTP4A1 CHMP5 TSPAN6 UQCRC2 L2HGDH PIGH
EIF3J CHSY1 LARS1 COQ2 POLR2J2 NUDT11 CCNC ZDHHC13 ISCA1 STOM CAND1 ATAD2 TPRKB UCHL3 CBFB NDUFB6 TBL2 CHRNA5 UBE2G2 IQCB1 ATP6V1G1 DHRS2 WDR76 SLC6A15 RB1CC1
TCF7L2 PIGN LSM8 AZIN1 R3HCC1L MAP1LC3B ZFYVE21 SERINC5 ZNF207 CROT AKIRIN1 SGPP1 FABP5 POT1 ORC6 PLAU TFDP1 AASS NAA35 SMNDC1 DNAH3
